# CPC006 H1299 6H-pnu 74654-80.0

Organism: Homo sapiens
Source: Enrichr library LINCS L1000 Chem Pert
Set type: genes differentially expressed after treatment with a drug or compound
Resource: https://clue.io/

Up-regulated or higher (86):
- AAK1 (AP2 associated kinase 1)
- ADAM11 (ADAM metallopeptidase domain 11)
- ADAM28 (ADAM metallopeptidase domain 28)
- ADCY2 (adenylate cyclase 2)
- ADGRE5 (adhesion G protein-coupled receptor E5)
- ADH5 (alcohol dehydrogenase 5 (class III), chi polypeptide)
- ADM (adrenomedullin)
- ANKRD1 (ankyrin repeat domain 1)
- APEH (acylaminoacyl-peptide hydrolase)
- APOE (apolipoprotein E)
- ARID1A (AT-rich interaction domain 1A)
- ARIH1 (ariadne RBR E3 ubiquitin protein ligase 1)
- ASMTL (acetylserotonin O-methyltransferase like)
- ASS1 (argininosuccinate synthase 1)
- ATP11B (ATPase phospholipid transporting 11B (putative))
- ATP1A1 (ATPase Na+/K+ transporting subunit alpha 1)
- BBX (BBX high mobility group box domain containing)
- BCL2L14 (BCL2 like 14)
- BDKRB2 (bradykinin receptor B2)
- BMP10 (bone morphogenetic protein 10)
- C2CD5 (C2 calcium dependent domain containing 5)
- CA4 (carbonic anhydrase 4)
- CCL25 (C-C motif chemokine ligand 25)
- CD7 (CD7 molecule)
- CDH3 (cadherin 3)
- CDK10 (cyclin dependent kinase 10)
- CEP72 (centrosomal protein 72)
- CHD8 (chromodomain helicase DNA binding protein 8)
- CHML (CHM like Rab escort protein)
- CHP2 (calcineurin like EF-hand protein 2)
- CLDN15 (claudin 15)
- CLDN7 (claudin 7)
- CNOT6 (CCR4-NOT transcription complex subunit 6)
- CROCC (ciliary rootlet coiled-coil, rootletin)
- CRTC3 (CREB regulated transcription coactivator 3)
- CRY2 (cryptochrome circadian regulator 2)
- CYLD (CYLD lysine 63 deubiquitinase)
- CYP2W1 (cytochrome P450 family 2 subfamily W member 1)
- CYP3A43 (cytochrome P450 family 3 subfamily A member 43)
- DLEC1 (DLEC1 cilia and flagella associated protein)
- DMWD (DM1 locus, WD repeat containing)
- DNTTIP2 (deoxynucleotidyltransferase terminal interacting protein 2)
- DTNA (dystrobrevin alpha)
- DYNC2LI1 (dynein cytoplasmic 2 light intermediate chain 1)
- DYNLT1 (dynein light chain Tctex-type 1)
- EAF2 (ELL associated factor 2)
- ECEL1 (endothelin converting enzyme like 1)
- EIF2S2 (eukaryotic translation initiation factor 2 subunit beta)
- EIF4B (eukaryotic translation initiation factor 4B)
- EPOR (erythropoietin receptor)
- FAM234B (family with sequence similarity 234 member B)
- GREM2 (gremlin 2, DAN family BMP antagonist)
- GRID2 (glutamate ionotropic receptor delta type subunit 2)
- GYG2 (glycogenin 2)
- HAVCR1 (hepatitis A virus cellular receptor 1)
- HNRNPH2 (heterogeneous nuclear ribonucleoprotein H2)
- HOMER2 (homer scaffold protein 2)
- HSD17B10 (hydroxysteroid 17-beta dehydrogenase 10)
- IL6ST (interleukin 6 cytokine family signal transducer)
- MAU2 (MAU2 sister chromatid cohesion factor)
- MNAT1 (MNAT1 component of CDK activating kinase)
- NIPSNAP1 (nipsnap homolog 1)
- NPC1 (NPC intracellular cholesterol transporter 1)
- NPEPL1 (aminopeptidase like 1)
- PCDH7 (protocadherin 7)
- PKLR (pyruvate kinase L/R)
- POU5F1P4 (POU class 5 homeobox 1 pseudogene 4)
- PPP1R17 (protein phosphatase 1 regulatory subunit 17)
- PSIP1 (PC4 and SRSF1 interacting protein 1)
- PTK2B (protein tyrosine kinase 2 beta)
- QTGAL (queuosine-tRNA galactosyltransferase)
- RBMS1 (RNA binding motif single stranded interacting protein 1)
- REEP4 (receptor accessory protein 4)
- REX1BD (required for excision 1-B domain containing)
- RPA1 (replication protein A1)
- SLC27A3 (solute carrier family 27 member 3)
- SLC5A6 (solute carrier family 5 member 6)
- SMNDC1 (survival motor neuron domain containing 1)
- SOX11 (SRY-box transcription factor 11)
- TCERG1 (transcription elongation regulator 1)
- THAP11 (THAP domain containing 11)
- UBQLN2 (ubiquilin 2)
- URI1 (URI1 prefoldin like chaperone)
- WASHC3 (WASH complex subunit 3)
- ZWILCH (zwilch kinetochore protein)
- ZWINT (ZW10 interacting kinetochore protein)

Down-regulated or lower (92):
ACO2, ACTL7A, ADCK2, ADD3, AGGF1, ALDH9A1, ALDOA, AMDHD2, ANK2, AOAH, ARHGAP28, ATP8B2, ATRX, BAG3, BATF, BCKDHB, BCL6, BMAL1, BMP3, CA12, CBFA2T2, CCDC33, CCDC40, CD63, CDKL3,
CLEC1B, CNOT4, COX7A2, CROCCP3, CTTN, DCAF7, DCP1A, DCSTAMP, DEFB1, DHX9, DSG2, DUSP7, EXOSC4, FAP, FBN2, FN1, FZD7, GNB1L, GNG5, HAUS5, HEG1, HLA-DRB6, HSPG2, HSPH1, HTR3A,
IL12A, IL17RC, INPP5B, INSL6, INVS, IRF5, KCND3, KCNK15, KDM4C, KIF22, KIR3DL1, LAMB4, LHCGR, LHX1, MEAK7, MELK, MOG, MPP3, NAXD, NOX1, NRF1, NTRK2, NUSAP1, OPRM1, P2RY13,
PHKA1, PPP6R1, PRKCI, RAB3GAP2, RASGRP3, RNF34, RNF39, SEC63, SYNRG, TADA3, TAPBPL, TCTN3, THRA, TMT1A, TRAM2, TRAPPC3, ULK2
